Organism: Homo sapiens
Source: Enrichr library LINCS L1000 Chem Pert
Set type: genes differentially expressed after treatment with a drug or compound
Resource: https://clue.io/

Up-regulated or higher (118):
- USP15 (ubiquitin specific peptidase 15)
- MPC2 (mitochondrial pyruvate carrier 2)
- ACKR1 (atypical chemokine receptor 1 (Duffy blood group))
- ZWINT (ZW10 interacting kinetochore protein)
- AP3D1 (adaptor related protein complex 3 subunit delta 1)
- DDB2 (damage specific DNA binding protein 2)
- C19orf53 (chromosome 19 open reading frame 53)
- DPT (dermatopontin)
- AURKA (aurora kinase A)
- CD3E (CD3 epsilon subunit of T-cell receptor complex)
- CNPPD1 (cyclin Pas1/PHO80 domain containing 1)
- EPOR (erythropoietin receptor)
- CLU (clusterin)
- ADSS2 (adenylosuccinate synthase 2)
- ARHGAP19 (Rho GTPase activating protein 19)
- SFN (stratifin)
- PHKA1 (phosphorylase kinase regulatory subunit alpha 1)
- LIMCH1 (LIM and calponin homology domains 1)
- GGA1 (golgi associated, gamma adaptin ear containing, ARF binding protein 1)
- DPYSL4 (dihydropyrimidinase like 4)
- ALDOB (aldolase, fructose-bisphosphate B)
- RFX5 (regulatory factor X5)
- RAP1GAP (RAP1 GTPase activating protein)
- GTF2H3 (general transcription factor IIH subunit 3)
- FOXG1 (forkhead box G1)
- FLNA (filamin A)
- PPARG (peroxisome proliferator activated receptor gamma)
- CORIN (corin, serine peptidase)
- COPS8 (COP9 signalosome subunit 8)
- COLGALT2 (collagen beta(1-O)galactosyltransferase 2)
- ADH1B (alcohol dehydrogenase 1B (class I), beta polypeptide)
- CEP68 (centrosomal protein 68)
- CENPM (centromere protein M)
- CCDC81 (coiled-coil domain containing 81)
- NOSIP (nitric oxide synthase interacting protein)
- APOE (apolipoprotein E)
- EPS15 (epidermal growth factor receptor pathway substrate 15)
- PKP3 (plakophilin 3)
- LIMS1 (LIM zinc finger domain containing 1)
- COCH (cochlin)
- APBA1 (amyloid beta precursor protein binding family A member 1)
- AASS (aminoadipate-semialdehyde synthase)
- DGCR6L (DiGeorge syndrome critical region gene 6 like)
- ACVR1 (activin A receptor type 1)
- PAX8 (paired box 8)
- SLC5A6 (solute carrier family 5 member 6)
- RHOV (ras homolog family member V)
- SLC14A2 (solute carrier family 14 member 2)
- DCK (deoxycytidine kinase)
- BRAP (BRCA1 associated protein)
- STIMATE (STIM activating enhancer)
- NKAPD1 (NKAP domain containing 1)
- CEP76 (centrosomal protein 76)
- CDC42EP1 (CDC42 effector protein 1)
- PTK2B (protein tyrosine kinase 2 beta)
- APC2 (APC regulator of Wnt signaling pathway 2)
- ALDH6A1 (aldehyde dehydrogenase 6 family member A1)
- IGFBP1 (insulin like growth factor binding protein 1)
- CCDC7 (coiled-coil domain containing 7)
- SLC2A6 (solute carrier family 2 member 6)
- FERMT2 (FERM domain containing kindlin 2)
- AKT1 (AKT serine/threonine kinase 1)
- EDDM3B (epididymal protein 3B)
- TANK (TRAF family member associated NFKB activator)
- KLHL21 (kelch like family member 21)
- GRN (granulin precursor)
- CEP85 (centrosomal protein 85)
- GRM1 (glutamate metabotropic receptor 1)
- GNL2 (G protein nucleolar 2)
- CCDC144A (coiled-coil domain containing 144A)
- BMAL1 (basic helix-loop-helix ARNT like 1)
- DMWD (DM1 locus, WD repeat containing)
- MIA2 (MIA SH3 domain ER export factor 2)
- CDKN2D (cyclin dependent kinase inhibitor 2D)
- CPD (carboxypeptidase D)
- DBP (D-box binding PAR bZIP transcription factor)
- FAIM (Fas apoptotic inhibitory molecule)
- GRTP1 (growth hormone regulated TBC protein 1)
- CD300A (CD300a molecule)
- ADCK2 (aarF domain containing kinase 2)
- ABCA4 (ATP binding cassette subfamily A member 4)
- MAPRE3 (microtubule associated protein RP/EB family member 3)
- UTP25 (UTP25 small subunit processome component)
- GADD45B (growth arrest and DNA damage inducible beta)
- ANO10 (anoctamin 10)
- EXOSC9 (exosome component 9)
- IKBKB (inhibitor of nuclear factor kappa B kinase subunit beta)
- CACNA1G (calcium voltage-gated channel subunit alpha1 G)
- PLCE1 (phospholipase C epsilon 1)
- ATG5 (autophagy related 5)
- ADCY2 (adenylate cyclase 2)
- FBN1 (fibrillin 1)
- RNASET2 (ribonuclease T2)
- APC (APC regulator of Wnt signaling pathway)
- BIRC2 (baculoviral IAP repeat containing 2)
- ENSA (endosulfine alpha)
- FLJ42627 (uncharacterized LOC645644)
- ARFGEF1 (ARF guanine nucleotide exchange factor 1)
- ADH5 (alcohol dehydrogenase 5 (class III), chi polypeptide)
- DSP (desmoplakin)
- ABCF2 (ATP binding cassette subfamily F member 2)
- EIF3M (eukaryotic translation initiation factor 3 subunit M)
- BBX (BBX high mobility group box domain containing)
- PLS1 (plastin 1)
- GHR (growth hormone receptor)
- KIR2DS5 (killer cell immunoglobulin like receptor, two Ig domains and short cytoplasmic tail 5)
- ARHGAP35 (Rho GTPase activating protein 35)
- DCAF11 (DDB1 and CUL4 associated factor 11)
- ARHGAP22 (Rho GTPase activating protein 22)
- BTBD3 (BTB domain containing 3)
- IGHM (immunoglobulin heavy constant mu)
- DHX9 (DExH-box helicase 9)
- PPP1R17 (protein phosphatase 1 regulatory subunit 17)
- NOS3 (nitric oxide synthase 3)
- ACTG1 (actin gamma 1)
- PAX4 (paired box 4)
- CBLL1 (Cbl proto-oncogene like 1)
- ATXN10 (ataxin 10)

Down-regulated or lower (50):
- ACTL8 (actin like 8)
- AJAP1 (adherens junctions associated protein 1)
- APAF1 (apoptotic peptidase activating factor 1)
- ARID3B (AT-rich interaction domain 3B)
- ASB1 (ankyrin repeat and SOCS box containing 1)
- CBFA2T2 (CBFA2/RUNX1 partner transcriptional co-repressor 2)
- CCDC30 (coiled-coil domain containing 30)
- CCL18 (C-C motif chemokine ligand 18)
- CCL5 (C-C motif chemokine ligand 5)
- CD86 (CD86 molecule)
- CEMIP2 (cell migration inducing hyaluronidase 2)
- CHIC2 (cysteine rich hydrophobic domain 2)
- CNIH1 (cornichon family member 1)
- COA1 (cytochrome c oxidase assembly factor 1)
- CYP2D6 (cytochrome P450 family 2 subfamily D member 6 (gene/pseudogene))
- DAXX (death domain associated protein)
- DDR1 (discoidin domain receptor tyrosine kinase 1)
- DHRS2 (dehydrogenase/reductase 2)
- DLG1 (discs large MAGUK scaffold protein 1)
- EGFR (epidermal growth factor receptor)
- EHMT1 (euchromatic histone lysine methyltransferase 1)
- FERMT2 (FERM domain containing kindlin 2)
- FKBP4 (FKBP prolyl isomerase 4)
- GNL3L (G protein nucleolar 3 like)
- GPATCH3 (G-patch domain containing 3)
- GTF2A1 (general transcription factor IIA subunit 1)
- H2AC8 (H2A clustered histone 8)
- HNRNPH2 (heterogeneous nuclear ribonucleoprotein H2)
- HROB (homologous recombination factor with OB-fold)
- KCND3 (potassium voltage-gated channel subfamily D member 3)
- KDELR2 (KDEL endoplasmic reticulum protein retention receptor 2)
- LOX (lysyl oxidase)
- MYL9 (myosin light chain 9)
- NENF (neudesin neurotrophic factor)
- NPAS2 (neuronal PAS domain protein 2)
- NSDHL (NAD(P) dependent 3-beta-hydroxysteroid dehydrogenase NSDHL)
- OXCT1 (3-oxoacid CoA-transferase 1)
- PGGT1B (protein geranylgeranyltransferase type I subunit beta)
- PLEKHH3 (pleckstrin homology, MyTH4 and FERM domain containing H3)
- PRUNE1 (prune exopolyphosphatase 1)
- RETREG2 (reticulophagy regulator family member 2)
- RPN1 (ribophorin I)
- TFDP1 (transcription factor Dp-1)
- TLE1 (TLE family member 1, transcriptional corepressor)
- ZNF783 (zinc finger protein 783)
- ZNF79 (zinc finger protein 79)
- ZNHIT2 (zinc finger HIT-type containing 2)
- ZNHIT3 (zinc finger HIT-type containing 3)
- ZNHIT6 (zinc finger HIT-type containing 6)
- ZSCAN12 (zinc finger and SCAN domain containing 12)

Gene set: CPC006 A549 6H-arp 101-10.0
